Organism: Homo sapiens
Source: Enrichr library LINCS L1000 Chem Pert Consensus Sigs
Set type: genes differentially expressed after treatment with a drug or compound
Resource: https://maayanlab.cloud/sigcom-lincs/#/Download

Up-regulated or higher (247):
CNN3, PAK6, NRIP3, SELENOW, GIMAP4, BAG3, CYTL1, MID1IP1, STYXL1, ENO2, MXI1, SUCLG2, ARL4A, SCRN1, NEIL3, ALOX5AP, IFNAR2, IGF2BP3, FKBP9, ERO1A, PHLDA1, TNFSF10, TRIB2, VAMP8, SOX9,
LSM5, SLC26A2, SCAND1, FLOT1, PFKL, ADM, CTSZ, ARL5A, TBXA2R, KRT23, PITPNC1, TBC1D9, RNF43, KLK2, NVL, TMEM158, IFI27, TMEM14A, GNB2, ANGPT2, POLR1D, RWDD2B, KANK1, CHI3L1, EIPR1,
IDH2, IFI44L, OAS2, COL1A2, VAMP5, BICD1, ADGRF5, PYCARD, ZNF217, PON2, GBP1, MYL12A, DHRS3, PLK2, CDKN2C, IL1RAP, TRIO, ISG15, FCGR3B, SCD5, TSC22D1, RHOBTB3, ENC1, MLC1, GPR161,
DYNLT1, EDN1, WSB1, SATB2, KLHL23, MRPS16, CLCN3, PLIN2, CD93, ENAH, KLK3, CSRP2, PRR5, B4GALT5, CENPX, HMBS, CALR, MTA1, CXCR4, NME4, APOC2, DHRS7, ZIC1, MYB, RGS1,
NFE2L3, ITPKB, CD200, PDIA5, COPS6, ZNF586, HILPDA, CXCL11, SLC4A4, ZNF331, AP2S1, TLK2, ERAP1, YIPF6, CETN2, DENND1A, DYNC1I2, SHROOM2, TMOD1, PRDX2, OAS1, BIRC5, PSMC5, XAF1, MDK,
SOCS2, GLUD1, AZU1, PTPRE, SMS, AUTS2, IL1RN, MRPL20, GALNT7, VASP, BIK, PACSIN2, INHBB, SCCPDH, CXCL10, RUVBL1, VAPB, LYPD1, BCHE, NDC80, DLGAP4, REPIN1, JADE3, ARPC1A, IFIH1,
CDSN, EIF3G, MSRB1, MYOF, NR4A2, ACTL6A, UBE2C, FOXD1, NR2F6, RHOB, LTBP1, FIS1, HAL, CHST1, HPCAL1, ADGRE5, HEY1, PSTPIP2, PPDPF, SMYD3, ACOT9, SKP1, HBB, PLAC8, CTSS,
NR1H2, APOLD1, RBP1, HSPD1, GPR183, CD9, FXYD3, S100A8, PBX3, FLNC, POLR2I, TMEM106C, FZD10, GATA3, CYB5A, EFNA1, STUB1, KIF4A, RSAD2, CA12, GSTO1, E2F2, FBP1, PAX6, TGIF1,
CPB1, ACKR3, COCH, HDAC9, TRIM37, PSMB5, OPHN1, STK39, GTF3A, SMARCD2, DNAJA3, COPS4, TM4SF1, CTNND1, RGS3, CALML5, COX11, VPS72, ZBTB18, PI3, ORM1, DYNLRB1, TRAF5, BCAR3, P4HA1,
ENOPH1, CHEK2, ASAP2, GAD1, QSOX1, TIMCC, SNX7, SPRY2, EGLN3, GDF15, VWF, AKR7A2, SH3YL1, SMYD2, APPBP2, NPEPL1, EDEM3, NOTCH3, GGCT, CYP1A1, LEF1, TSPAN3

Down-regulated or lower (247):
ABCA8, ABCC3, ADGRG2, ADH1B, ADRA2A, AKR1B1, ALDH1A1, ALDH2, ANPEP, ANXA1, APOD, ASS1, BAD, BCL6, C1S, C3, CADM1, CALB1, CAPN6, CAVIN1, CCL19, CCL21, CCND2, CD52, CD59,
CD8A, CDKN1C, CFD, CHAC1, CHGB, CHN2, CILP, CLIC2, CLIC4, COG7, COL11A1, COL14A1, COL16A1, COL4A6, COMP, CORO1A, CPA3, CPD, CPM, CPSF1, CSGALNACT2, CTSC, CTSE, CXCL12, CXCL13,
CYP26B1, DAB2, DAPK1, DCBLD2, DCN, DEPTOR, DHRS2, DLK1, DLST, DNAJB6, DNAJC7, DNASE2, DSE, DUOX2, EGR2, EML3, EPB41L2, EPS8L2, ESRP1, ETNK1, ETV1, EVC, F13A1, FABP4, FADS3,
FAM53C, FASTKD5, FBLN5, FBN1, FCER1A, FDX1, FGFR1, FHL1, FKBP11, FOLR1, GABRP, GDE1, GGA3, GNAS, GPATCH8, GPC3, GSTM5, GZMA, HEATR1, HGD, HMGCS2, HOPX, HPRT1, HSPA14, HSPA6,
ID1, ID4, IGF1, IGFBP5, IGFBP6, IMPA1, ISLR, ITGBL1, JAK1, JCHAIN, JPT1, KIT, KLF10, KRT14, KRT15, KRT7, KRT81, LAMB1, LCK, LDHB, LGALS1, LGR4, LMO2, LMO4, LPIN1,
LTBP2, LTBP4, LTF, MAGEA12, MAGEA3, MAGEA6, MAN1A1, MAP4K1, MAP7, MAPK1IP1L, MBD2, MET, MGP, MN1, MS4A1, MT1F, MYH11, MYO15B, NCK2, NEBL, NLRP2, NPC2, NPDC1, NPIPB3, NPY1R,
NUP85, OGN, OLFM4, PALLD, PCDH9, PCSK5, PDE1A, PDE4DIP, PDGFD, PDGFRA, PDK4, PELI2, PERP, PGD, PGR, PLAAT3, PLXNC1, PMM2, PNMA8A, POSTN, POU2AF1, PPIF, PRKACB, PRKCD, PRKCQ,
PRNP, PROM1, PSIP1, PTGDS, PTGER4, PTN, PTPRD, PUF60, RAP1GAP2, REG1A, RGS13, RPS4Y1, SCNN1A, SEL1L3, SELENOP, SERPINA5, SERPINB5, SERPINE2, SERPINF1, SFPQ, SFRP1, SFRP4, SGK1, SHC1, SHMT1,
SIRPA, SLC12A8, SLC1A1, SLC3A2, SLC47A1, SLC7A5, SLCO3A1, SLCO4C1, SLPI, SMAD7, SPARC, SPINK1, SPINK2, SPINT2, SRPX, STAT4, STX1A, SULT1C2, SV2B, SVEP1, SYT1, TBC1D2B, TCN1, TFAP2C, TFPI2,
TGFBR3, THBS1, THBS4, TKT, TLR4, TNFRSF17, TOX, TPBG, TRAM1, TRAPPC6A, TSPYL5, UCHL1, UGT2B15, UGT2B28, VCAN, VLDLR, VTCN1, WASHC4, WDR91, XYLT1, ZDHHC11, ZNF185

Gene list: Tyramine
